Organism: Homo sapiens
Source: Harmonizome dataset CM4AI KOLF21J CRISPRi Gene Perturbation Atlas
Set type: gene perturbation
Association: gene-gene perturbation associations by differential expression of gene A following perturbation of gene B
Measurement: gene expression by RNA-seq

Increased expression (328):
MEIG1, INO80B, SCN10A, TIGD6, ZNF540, SLC6A11, LECT2, TMEM139, P2RX6, DCDC2B, MESP2, GTF2IRD2, ZNF541, SYPL2, EBF3, ZNF804A, MMP10, PADI4, RGPD5, FBXO6, CD300A, PAX5, CCDC142, OR2A42, MFSD6L,
IZUMO3, VWF, CCDC83, ADGRL4, ADAP1, C2orf72, MAP1LC3B2, PHETA1, TERB1, ETV3L, CFAP210, WNT4, HLA-DMB, ZNF671, TSPAN10, AHRR, IGSF1, CHRD, GARIN4, EPHX4, ZNF491, ASB14, AKAP14, CHRNG, NFAM1,
ASPG, MTTP, ITPRID1, LYST, WNT3A, DGAT2L6, HES3, MUC1, NOD2, TNFSF14, MRPL53, FABP1, IGFL2, FGD2, C19orf67, COL15A1, NPIPA5, ATOH8, MYO1A, CLEC14A, SP6, HMX2, GJB1, EVPL, TEKTL1,
OR9H1, CYP4A22, PLA2G10, FGF9, S100A2, ATP8B4, CCDC85A, KCNRG, ARHGEF15, TNFAIP3, ARSI, SFTPD, H2AC1, GSG1, SPMIP3, DRP2, NLRP10, CFAP119, TTLL2, LIPT2-AS1, MOGAT3, ADGRG3, FAM228A, C4orf50, RNF183,
POU2F3, HNF1B, IL16, TMEM114, HAL, NPIPB11, C7orf57, CDKN2C, CCR3, MYOG, VSIR, MAGIX, HTRA4, CAPN9, HBG2, CSGALNACT1, LMNTD1, IQCF3, PAPOLB, ASB5, WNT16, ZNF441, MCHR2, SPATA22, IMPG1,
HJV, PDE1B, ACTL8, IZUMO1, ATP13A5, LOC390937, GRXCR1, TAFA3, MEP1B, PIGX, ENPP6, CD274, INHBE, CFAP141, HTR6, LRFN3, MTNR1B, MYH13, BHLHA9, NTMT2, C1orf162, SIM2, CXCL14, MSX2, MEOX2,
PAK4, AGT, IRF8, ARL5C, RHOXF2, PARP3, PSG9, TIGIT, GFRAL, FGR, PCDHGB1, TMEM132D, TMEM132E, SEMG1, HLA-DOA, MSR1, APLNR, HP, AURKC, C19orf84, ACKR3, OR4D1, VAX2, PRSS53, BARHL2,
SPATA32, TMEM31, OR3A1, DES, TCEA3, GRIN1, PCDH12, CHI3L2, CDHR4, RTBDN, IL11, FAM163A, KCNN4, ZNF428, NPFFR1, SLC47A2, CYP2A6, SSC5D, TREH, C20orf144, COL6A5, LCT, ART1, CERKL, RABGGTA,
MAMDC4, CCDC74B, CYSLTR1, COX6A2, TMPPE, GPR179, NEUROD2, PGM5, SPDYE2B, VPREB3, ADRA1D, HTR4, SLC25A34, LY6G5C, GALNT9, GPR150, HIGD1C, TM4SF19, DNAH8, KCNA5, PRCD, IL32, AHSG, GPRC5A, KCNK15,
DCST1, SYTL3, CALY, DLEC1, SFN, HRG, DZIP3, MT1M, GH1, POTEJ, RNASE1, FITM1, ROM1, GOLGA8M, OR2H2, PFN4, GRAP2, TRPM2, TRPM1, CDH22, ITPKA, ACSS1, SRSF7, TULP4, FAM89A,
ZFAND2B, FADS1, AMMECR1L, RABL3, ZNF331, RPL39L, PA2G4, VCL, STAT5B, ELMO2, SP140L, EFNA1, C1QTNF12, B4GALT1, PKP3, CAPN3, PIH1D2, TMPRSS11D, LGALS9, L3MBTL2, PXYLP1, RSL1D1, BZW2, DKKL1, CYP11A1,
ZNF432, MRPS10, SFXN1, TANK, AGPAT2, SWT1, ZSCAN9, IDO1, AFG2A, POLR3F, GON4L, SRPRA, PCF11, MMP17, MRPL19, PEBP1, NAA50, SLC41A2, SIPA1, SLC16A12, GID4, PCBP4, NFKB1, PHF10, BCL10,
C1orf50, SYT7, CDC26, FBXO30, SUPT5H, CISD3, IKBKG, MCCC1, ADAMTS14, PGCKA1, CYB561A3, PRIM2, SLC18B1, ZNF785, GPR137, ANTXR2, JADE3, COQ2, C19orf33, SPESP1, MINK1, C8orf34, RET, ETV6, DNAJC14,
CENPK, SLC38A4, MAP3K21

Decreased expression (149):
- POLR3GL (RNA polymerase III subunit GL)
- FAM194C (family with sequence similarity 194 member C)
- GPR3 (G protein-coupled receptor 3)
- HLA-DRB1 (major histocompatibility complex, class II, DR beta 1)
- TENT5C (terminal nucleotidyltransferase 5C)
- CMTM1 (CKLF like MARVEL transmembrane domain containing 1)
- ANG (angiogenin)
- DDIT4L (DNA damage inducible transcript 4 like)
- TSPAN8 (tetraspanin 8)
- ZNF223 (zinc finger protein 223)
- SYNM (synemin)
- YPEL4 (yippee like 4)
- C1orf53 (chromosome 1 open reading frame 53)
- PDGFRA (platelet derived growth factor receptor alpha)
- GREM2 (gremlin 2, DAN family BMP antagonist)
- LCP1 (lymphocyte cytosolic protein 1)
- CD200R1L (CD200 receptor 1 like)
- RASSF5 (Ras association domain family member 5)
- ELL3 (elongation factor for RNA polymerase II 3)
- C5AR1 (complement C5a receptor 1)
- FGF8 (fibroblast growth factor 8)
- CNTN2 (contactin 2)
- KMO (kynurenine 3-monooxygenase)
- EFCAB5 (EF-hand calcium binding domain 5)
- SATL1 (spermidine/spermine N1-acetyl transferase like 1)
- SCN4B (sodium voltage-gated channel beta subunit 4)
- C9orf43 (chromosome 9 open reading frame 43)
- PMFBP1 (polyamine modulated factor 1 binding protein 1)
- ZFAT (zinc finger and AT-hook domain containing)
- TSPAN15 (tetraspanin 15)
- BMP8B (bone morphogenetic protein 8b)
- RPS21-DT (RPS21 divergent transcript)
- DRC1 (dynein regulatory complex subunit 1)
- SLC39A7 (solute carrier family 39 member 7)
- RNF207 (ring finger protein 207)
- SLCO1B1 (solute carrier organic anion transporter family member 1B1)
- FMO3 (flavin containing dimethylaniline monoxygenase 3)
- TP53TG5 (TP53 target 5)
- UPK3A (uroplakin 3A)
- PGBD4 (piggyBac transposable element derived 4)
- CNTNAP3B (contactin associated protein family member 3B)
- LRRC61 (leucine rich repeat containing 61)
- IGSF21 (immunoglobin superfamily member 21)
- PLCXD3 (phosphatidylinositol specific phospholipase C X domain containing 3)
- LRRC8C (leucine rich repeat containing 8 VRAC subunit C)
- SMIM29 (small integral membrane protein 29)
- SLC15A3 (solute carrier family 15 member 3)
- CFTR (CF transmembrane conductance regulator)
- NCBP3 (nuclear cap binding subunit 3)
- DYNLT3 (dynein light chain Tctex-type 3)
- PLCB3 (phospholipase C beta 3)
- UGT8 (UDP glycosyltransferase 8)
- UNC93B1 (unc-93B1 regulator of TLR signaling)
- FLRT1 (fibronectin leucine rich transmembrane protein 1)
- RBM34 (RNA binding motif protein 34)
- TBC1D9 (TBC1 domain family member 9)
- TRIM35 (tripartite motif containing 35)
- DYNLRB1 (dynein light chain roadblock-type 1)
- NANP (N-acetylneuraminic acid phosphatase)
- CATSPERG (catsper channel auxiliary subunit gamma)
- AGO3 (argonaute RISC catalytic component 3)
- BCHE (butyrylcholinesterase)
- TAMM41 (TAM41 mitochondrial translocator assembly and maintenance homolog)
- SRGAP1 (SLIT-ROBO Rho GTPase activating protein 1)
- ALDH6A1 (aldehyde dehydrogenase 6 family member A1)
- ZNF75A (zinc finger protein 75A)
- CASP9 (caspase 9)
- NRIP3 (nuclear receptor interacting protein 3)
- PTMS (parathymosin)
- ISG20L2 (interferon stimulated exonuclease gene 20 like 2)
- ZNF326 (zinc finger protein 326)
- LTN1 (listerin E3 ubiquitin protein ligase 1)
- RPS8 (ribosomal protein S8)
- DEPDC1 (DEP domain containing 1)
- CA12 (carbonic anhydrase 12)
- TCF3 (transcription factor 3)
- FLYWCH1 (FLYWCH-type zinc finger 1)
- FBLN2 (fibulin 2)
- TMEM267 (transmembrane protein 267)
- ACBD4 (acyl-CoA binding domain containing 4)
- MGAT5B (alpha-1,6-mannosylglycoprotein 6-beta-N-acetylglucosaminyltransferase B)
- SCAND3 (SCAN domain containing 3)
- EFS (embryonal Fyn-associated substrate)
- ELOC (elongin C)
- CHORDC1 (cysteine and histidine rich domain containing 1)
- TIMM10B (translocase of inner mitochondrial membrane 10B)
- CROCC (ciliary rootlet coiled-coil, rootletin)
- PRPH2 (peripherin 2)
- RHBDD1 (rhomboid domain containing 1)
- SNAPC1 (small nuclear RNA activating complex polypeptide 1)
- SLC7A14 (solute carrier family 7 member 14)
- SYT3 (synaptotagmin 3)
- PCDHA9 (protocadherin alpha 9)
- NOSIP (nitric oxide synthase interacting protein)
- GRN (granulin precursor)
- DAGLB (diacylglycerol lipase beta)
- FBRSL1 (fibrosin like 1)
- FAT3 (FAT atypical cadherin 3)
- TRIM46 (tripartite motif containing 46)
- HELZ (helicase with zinc finger)
- ZNF41 (zinc finger protein 41)
- PTPRT (protein tyrosine phosphatase receptor type T)
- SH3GL2 (SH3 domain containing GRB2 like 2, endophilin A1)
- SH2B1 (SH2B adaptor protein 1)
- DPP8 (dipeptidyl peptidase 8)
- SLC39A10 (solute carrier family 39 member 10)
- LYPD6B (LY6/PLAUR domain containing 6B)
- ACTR6 (actin related protein 6)
- EIF4EBP3 (eukaryotic translation initiation factor 4E binding protein 3)
- SHISAL2B (shisa like 2B)
- PFDN6 (prefoldin subunit 6)
- FAM156A (family with sequence similarity 156 member A)
- NECAB3 (N-terminal EF-hand calcium binding protein 3)
- H2AC13 (H2A clustered histone 13)
- CD37 (CD37 molecule)
- ZNF100 (zinc finger protein 100)
- COG4 (component of oligomeric golgi complex 4)
- COA4 (cytochrome c oxidase assembly factor 4 homolog)
- LPCAT1 (lysophosphatidylcholine acyltransferase 1)
- WDR24 (WD repeat domain 24)
- POGK (pogo transposable element derived with KRAB domain)
- PPARD (peroxisome proliferator activated receptor delta)
- B4GAT1-DT (B4GAT1 divergent transcript)
- ZBTB9 (zinc finger and BTB domain containing 9)
- ATF6B (activating transcription factor 6 beta)
- NSD3 (nuclear receptor binding SET domain protein 3)
- LAMA5 (laminin subunit alpha 5)
- FAM111B (FAM111 trypsin like peptidase B)
- ZNF274 (zinc finger protein 274)
- COX17 (cytochrome c oxidase copper chaperone COX17)
- ZMAT5 (zinc finger matrin-type 5)
- RRN3 (RNA polymerase I transcription factor RRN3)
- EXD2 (exonuclease 3'-5' domain containing 2)
- C6orf120 (chromosome 6 open reading frame 120)
- PEX5L (peroxisomal biogenesis factor 5 like)
- PSMB10 (proteasome 20S subunit beta 10)
- RC3H2 (ring finger and CCCH-type domains 2)
- LMF2 (lipase maturation factor 2)
- SNN (stannin)
- PEX5 (peroxisomal biogenesis factor 5)
- SEMA6D (semaphorin 6D)
- APC2 (APC regulator of Wnt signaling pathway 2)
- EIF2B1 (eukaryotic translation initiation factor 2B subunit alpha)
- BDNF (brain derived neurotrophic factor)
- RELL2 (RELT like 2)
- HS3ST1 (heparan sulfate-glucosamine 3-sulfotransferase 1)
- CLSTN2 (calsyntenin 2)
- LOC107985101 (uncharacterized LOC107985101)
- AGK (acylglycerol kinase)

Set: SCN4A
sodium channel, voltage gated, type IV alpha subunit. Voltage-gated sodium channels are transmembrane glycoprotein complexes composed of a large alpha subunit with 24 transmembrane domains and one or more regulatory beta subunits. They are responsible for the generation and propagation of action potentials in neurons and muscle. This gene encodes one member of the sodium channel alpha subunit gene family. It is expressed in skeletal muscle, and mutations in this gene have been linked to several myotonia and periodic paralysis disorders. [provided by RefSeq, Jul 2008] (NCBI Entrez Gene Database, 6329)
